# GSE144443 5 V 1 NICOTINAMIDE MOUSE

Organism: Mus musculus
Source: Enrichr library RummaGEO DrugPerturbations 2025
Set type: genes differentially expressed after treatment with a drug or compound
Resource: https://rummageo.com/

Up-regulated or higher (1063):
Spsb1, Map4k1, Evi2b, Tlr9, Galnt10, Lgals3, Marveld2, Ntpcr, Flt3, Fjx1, Tubb4a, Myh9, Nt5c3, Cacna2d1, Ubash3b, Atf3, Dpp7, Steap1, Scai, Prkar2b, Inpp5d, Tuba1a, Ncf4, Ly6e, Krt8,
Cx3cl1, Ddr1, Dyrk3, Adgre5, Col5a1, Cotl1, Mfge8, Tlr7, Ca13, Epo, Dync2li1, Slc9a5, Nphp1, Cyrib, Sertad1, Psat1, Il17ra, IFI27L2, Fes, Itpripl2, Laptm5, Serping1, Fosl1, Rrad, Pfkfb3,
Fgr, Maged2, Syne4, Zfp217, Knl1, Sash3, Ctss, Ralgds, Ctsc, Laptm4a, Dtl, Lcn2, Cldn4, Parp8, Vasp, Scube3, Tldc2, Osmr, Ptpn7, Slc5a11, Tubb6, Ccna2, Irak3, Tmem176a, Alox5ap,
Dnajb13, Colgalt1, Sema4d, Osm, Rbm3, Pask, Nfkbid, Relb, Foxj1, Cpne8, Atp8b4, Cmklr1, Wnt7a, Uap1l1, Adamts4, Tagln2, Trex1, Sh2b2, Rap1gap2, Niban1, Cytip, Dapp1, Tnrc18, H2ac25, Slc13a5,
Mmp9, Mybl1, Arpc4, Kntc1, Stat3, Irf1, Ripk2, Tbc1d1, Ncapg2, Aldh3b1, Scamp5, Ier5, Gng10, Hebp2, Vim, Gapt, Me2, Adap1, Gmds, Ddx39a, Enho, Col16a1, Arhgap11a, Lyn, Nfkbiz,
Gpm6b, Arl4c, Cldn6, Gng2, Bicdl2, Ttc39a, Serpinh1, Tmc6, Uhrf1, Atad2, Slc37a1, Col5a2, Btk, Tbc1d10c, Epcam, Traip, Pygb, Scara5, Spink1, Slc25a33, Scara3, Pla2g4a, Adamdec1, Ly9, Cdc25c,
Mycbp2, Slco3a1, Gpr132, Rac2, Kif21b, Epha3, Fcer1g, Padi2, Edn1, St8sia4, Tbc1d9, FCGR1A, Glis2, Ccl24, Psmb8, Hck, Adamts15, Fgd3, Tap1, Efemp2, Cftr, Cdca7l, Tmem176b, Cidea, Cd72,
Xylt1, Hmgb2, Ankrd1, Wdfy4, Anln, Hmox1, Elmo1, Aif1, Flna, Faap20, Glis3, Atp8a1, Ch25h, Emp3, Slc5a1, Gls, Ly86, Trim47, Gal3st1, Slc25a4, Cd300lb, Pkdcc, Adgre1, Pcolce, Emp1,
Pwwp3a, Ccr2, Spmip3, Junb, Coro2a, Frzb, Metrnl, Mex3a, Ciita, Fosl2, Id3, Csf1, Orm1, Anxa1, Bub1, Slc37a2, Csf2rb, Aig1, Dlgap5, Gask1b, Tspan17, Pik3cd, Steap2, C1qc, Ccl2,
Col1a1, Rnd3, Hpgds, Spats2l, Mctp1, Slamf9, Dusp18, Ap1s2, Lrtm2, Ptpn1, Hmces, Litaf, Ubd, Slc16a3, Lpcat2, Tyrobp, Cxcl9, Ms4a4a, Lox, Abcg1, Ly75, Psma4, Sh3bp2, Rab8b, Cd5l,
Dock2, Tmem164, Duoxa2, Asprv1, Sdf2l1, Ptgis, Cstb, Il1rn, Ctps1, Rnf150, Mbp, Krt18, Sack1d, Ccrl2, Pgf, Tcirg1, Cd24a, Capza1, Col6a3, Pstpip1, Rims2, Nfkb2, Ccl20, Sdcbp, SGO2,
Slc26a1, LOC728743, Cd86, Tmem268, Sowahc, Capg, Ikzf1, Rab11fip5, Il13ra1, Marchf9, C5ar1, Synj2, Flot1, Iqgap1, Ift22, Asap3, Adam8, Diaph3, Unc93b1, Hilpda, Evl, Cdk1, Pdgfa, Pbk, Grb10,
Tgif1, Ppic, Mcoln2, Procr, Mcub, Cysltr1, Il33, Spire1, Enkur, Pla2g7, Gpr35, Irf5, Kif11, Zbtb42, Tifab, Hbegf, Mmp13, Mxd1, P2ry6, Lpxn, Il1r1, Rcan1, Rcn1, Cass4, Ptk7, Serpine1,
Ambp, Tgfb2, Hpx, Snx20, Ecrg4, Sinhcaf, Itih3, Pmaip1, Rcan3, Wdsub1, Rab39a, Ikbip, Slc13a3, Soat1, Serpina7, Arhgap27, Fgl1, Slc2a3, Cp, Pros1, Atp11a, Sctr, Shisa4, Cdca5, Timp1,
Bub1b, Insyn2b, Glipr1, Kifc3, Carmil2, Uba7, Ckb, Slc25a36, Clec7a, Nectin4, Eif6, Rpl22l1, Nabp1, Acot9, Pde1b, Derl3, Adamts10, Prrg4, Myo1f, Arfgef3, Lrrc25, Tnfrsf12a, Rps15a, S100a11, Lfng,
Itgbl1, Slc11a2, Pak6, Mmp12, Phgdh, Rab31, Adamtsl2, Clstn1, Traf1, Arhgap45, Btg2, Spcs1, Rgs10, Tnfrsf11b, St3gal4, Vsig10, Esrp1, Trem1, Mafk, Ak8, Slc40a1, Cd38, Cd68, Rasal1, Hcst,
Ncf1, Il1rl2, Ifngr1, Lamc2, Psmb9, Col4a5, Acod1, Tspan15, Hk2, Neurl3, Pld4, Tmem156, Plpp2, Ulbp1, Ccdc28b, Slc15a3, Lcp2, Rab19, Slc6a8, Elf3, Cfh, Snx10, Pdgfb, Exoc3l4, Far1,
Hpse, Orai2, Nfam1, Atp10a, Tuft1, Crispld2, Tspan6, Clec5a, Arhgap15, Pla2g15, Mcemp1, Lrrc75a, Rassf4, Tmem86a, Sox4, Marcks, Camkk1, Ptpro, Rpl12, Atrnl1, Slc10a2, Gpr65, Pim1, Cep55, Samhd1,
Gcnt1, Ccdc136, Arpc1b, Sparc, Pilra, Slamf7, S100a9, Tax1bp3, Slc16a9, Arhgef39, Mmp8, Dnah1, Svep1, Ripor3, Krt80, Chsy1, Slc12a4, Gpr153, Tmem123, Ltb, Cdh6, Upp1, Wnt7b, Tnc, Sack1a,
Mms22l, Themis2, Arid5a, Cd33, Kcne4, Lrg1, Ift57, Aspm, Ckap4, Twf2, Il2rg, Ero1a, Plekha2, Spint1, Slc11a1, Rpl10a, Il11, Mthfd1l, HLA-DQA1, Necab2, Fcrl2, Rab20, Gpr176, Cxcr4, Galns,
Mgat4a, Ace, Tnfrsf13b, Ppfia4, Apcs, Fos, Il10ra, Ncf2, Cybb, Chac1, Srgn, Thbs1, Slc7a7, Snx5, Abr, Skap2, Rgs19, Apbb1ip, Kcne3, Slc44a2, Bcl11a, Socs3, Il1b, Gsdmd, Tmem273,
Fpr1, Zc3h12a, Ubxn10, Spp1, Mob3a, Abi3, S100a8, Cenpe, Folr2, Bin2, Kctd12, Racgap1, Tor4a, Dclk1, Ngf, Arhgef6, Chaf1b, Gfus, Rnase6, Rgs2, Slc75a1, Cd74, Tm6sf1, Ccn5, Pak1,
Osbpl3, Sftpd, Armcx4, Trim35, Map3k14, Bmper, Klf16, Ppp1r18, Klhl29, Bbs12, Mcm5, Golm1, Npy, Cd300a, Rnd1, KIAA1614, Slc1a5, Arsa, Lyl1, Cib3, Cxcl14, Mmp27, Manba, Mpp1, Ptgr1,
Pou6f1, Dram1, Ptprc, Tgm2, Irf8, Cd48, Scn1b, Apobec1, H2ac4, Marchf1, Hp, Lix1l, Batf3, Sla, Itm2c, Cd180, Src, Trak2, Ptgs2, Vill, Sgce, Vcan, Tedc1, Fam217b, Smpd3,
P2ry13, Dnase2a, Kcnip2, Adora2b, Fgl2, Nostrin, Tnip2, Aurkb, Cblc, Cenpm, Rps19, Emilin2, Myof, Nme5, Nckap1l, Pkhd1, Trpv2, Pip4k2a, Cd244a, Top2a, Gpnmb, Atp8b2, Cd44, Knstrn, Selenoh,
Slc41a2, Ifit2, Fbn1, Sort1, Nemp2, Cygb, Mapkapk3, Ahnak, Pls1, Pfkp, Bicc1, Prdx4, Ccdc88a, Otulinl, Col4a1, Nos2, Galnt18, Wnt10a, Alcam, Cd14, Shroom3, Piwil2, HLA-DMA, Klrk1, Nrros,
H1f1, Arhgap9, Igsf6, Slc8a1, Tgfbi, Dock10, Rundc3b, Aph1b, Spi1, Fgb, Ubtd1, Amdhd2, Ptpn18, Ly6k, Ptgs1, Fkbp10, Selp, Cmtm7, Xaf1, Pkia, Ctsk, Slc8a2, Adamts9, Rasgrp1, E2f2,
Msr1, Csf3r, Hps3, Dok1, Art4, Usp43, Ccdc120, Vhl, Clec4e, Apln, Alpk1, Slc41a1, Chst11, Il7, Aldh1a3, Fam163a, Parvg, Cd101, Elovl7, Fmnl1, Ptafr, Kcnab2, Lipt2, Vsir, Kitl, Ehd4,
Ldha, Dock11, Apaf1, Tspan8, Cenpf, Lsp1, Arhgap44, Syt12, Rhebl1, H3c13, Pmp22, Prc1, Prtn3, Gngt2, Nts, Dtx3, Lmnb1, Haghl, F13a1, Btla, Pf4, Gnai2, Ccdc88b, Nlrp1a, Asns,
Akr1b1, Ppp1r42, Hkdc1, Kif9, Anxa5, Tspo, Map3k8, Eda2r, Cd93, Stk10, Tm4sf4, Anxa2, Anxa3, Mrc2, Actn1, Tnfaip8l2, Trim59, Lgmn, Xbp1, Meltf, Rab4b, Chmp4c, Itgae, Fstl1, Adcy7,
Clec4d, Ripor2, Tubb3, Emilin1, Ift122, Mindy4, Tnfaip8, Rplp0, Col1a2, Rack1, KIF4A, Pdlim2, Shc2, Tmem229b, Tmem51, Smox, Clic1, Mustn1, Atp13a2, C8a, Cdc20, Sting1, Dynll1, Jag1, Pfkfb4,
Egflam, Adamts2, Cfb, Pamr1, Necap2, Chi3l1, Vav1, Qsox1, Flvcr1, Ptpre, Cdkn2d, Foxa3, Arhgap19, H1f5, Troap, Ccin, Acap1, Lmo2, Cacnb3, Asz1, Ccdc149, Ier3, P2rx4, Duox2, S100a6,
Agtrap, Tspan13, Rhoh, Tmsb4x, Il27ra, Egr2, Melk, Col8a1, Chp2, Myo1g, Ltk, Tsen54, Cyb561, Lrrc42, Syk, Abcc1, Myo5a, Ifi30, Tlr8, Mx1, Dnajc10, Tlr4, Abcb1b, Plaur, Itgax,
Ttk, Nhs, Cyth4, Trps1, Jak2, Clcf1, Tktl1, Irf7, Itih4, Vsig4, Csrp1, Il10rb, Ihh, Tmsb10, Ppm1h, Rassf2, C8b, Tmem45a, Micu2, Abca9, Ccnb1, Rab44, Slc2a1, Slc2a6, Il1r2,
Ly6g6d, Lcp1, C1qtnf6, Arsi, Slc36a3, Flrt3, Pik3cg, Eif4a1, Kit, Areg, Pdlim4, Rab3il1, Vdr, Cdc42se2, Tnf, Csf1r, Efna1, S100a4, Neurl1a, Slc35e4, Tcf19, Col6a5, Slc26a9, Psma1, Rpl13a,
Pkmyt1, Tnfrsf9, Cd53, Dusp8, Fermt3, Clec12a, Fabp7, Evi2a, Fgd2, Sele, Syt14, Olfml3, Serpina10, B4galt5, Sirpa, Axl, Mefv, Lancl1, Clec4f, Ranbp17, Ccr1, Mical1, Kif2c, Tspan4, Oas3,
Tbxas1, Cd300lf, Pkm, Ehf, Fkbp11, Lpl, Itgb7, Fpr2, C6, Rftn1, Sestd1, Esyt1, Ctbp2, Itgam, Nxpe4, Pak3, Arrdc1, C1qtnf5, Lum, Adm, Col3a1, Cd151, Fhl3, Erp29, Treml2,
Fut4, Crybb3, Tacc3, Slpi, Crip1, Tnfaip3, Tpd52, Polr1c, Sacs, Rhbdf2, Olr1, Cldn23, Sptlc2, Sell, Fgf23, Lst1, Cfp, Tmem208, S100a14, Ripk3, Rbm44, Tmem140, Nucb2, Rassf1, Plac8,
Trim16, Galnt6, Cyfip2, Plek, Tspan3, Tnfrsf21, Ncs1, Siva1, Steap4, Pdgfrb, Cd63, Gas2l3, Naaa, Tlr2, Relt, Hcar2, Csrp2, Nubp1, Ssbp4, Arhgef2, Csf3, Rasgrp4, Vamp3, Plekho2, Fam25a,
Gtpbp3, Cpxm1, Gss, Rragd, Rhoc, Oxct1, Msn, Cfap69, Grk6, Arhgap30, Clu, Stmn1, Amz1, Sbno2, Ctnnal1, C1qb, Pdp1, Ubald2, Tnip1, Spag5, Plcg2, Prkcd, Cx3cr1, Smtnl2, Dusp5,
Trh, Jak3, Kcnt2, Morn3, Bid, Epsti1, Elapor1, Msrb3, Cd52, Calhm6, Igf2bp1, Prcp, Napsa, Coro1a, Lrrc9, Palm, Icam1, Hk3, Gpr85, Vcam1, Itgal, Psme2, Mcm6, Hacd4, Rpl37a,
Slc41a3, Jpt1, Slc7a6, Vamp5, Gjb3, Apobr, Irag2, Elf4, Espl1, Mvp, Tes, Ankrd10, Cxcl16, Mcam, Tifa, Il18bp, Nlrp3, Selplg, Ecscr, Ccr3, Plod2, Cyba, Milr1, Runx1, Kif15,
Isyna1, Hmgn2, Aplp1, Bok, P2rx2, Tgfbr1, Klrg1, Rab7b, Itgb2, Bcl3, P2ry12

Down-regulated or lower (513):
Eif4g1, Bcl9l, Etfdh, Ca3, Klf12, Psmd9, Lpp, Ecm1, Nrn1, Ube4b, Cyp19a1, Prrc2a, Hnrnpa3, Ncor1, Sec14l2, Mtus1, Ncoa6, Bcl2l13, Lhpp, Pclo, Nfix, Adtrp, Ubr3, St3gal5, Cyp26b1,
Epb41, Cideb, Fth1, Cdo1, Cd300lg, Pctp, Dlst, Txn2, Pcsk6, Phlpp1, Nqo2, Atrn, Shroom2, Pcdh1, Pex11a, Vnn1, Cnst, Mfsd2a, Sec16a, Prkag2, Celsr1, Megf9, Fpgs, Mgam, Esr1,
Mttp, Zfhx3, Dnah11, Nsd3, Phf19, Aldh2, Cbll1, Ogdh, Spop, Hsdl2, Gypc, Ppp2r2d, Grik5, Ubr2, Fkbp4, Mlxipl, Angptl4, Myrf, Fn1, Kcnc3, Zmiz1, Adck2, Sik3, Idh3b, Trpv1,
Myh7b, Tnrc6b, Sntb1, Kpna3, Kcnb1, Unc79, Tcf7l2, Kif1b, Ash1l, Calcoco1, Creg1, Ptprf, Fgd6, Hnf1a, Mme, Zfp652, Mob3b, Dkk1, Dvl3, Fads3, Fgf1, Ppp2r5a, Slc25a22, Ppp2r3a, Calml3,
Psmd11, Cpt2, Vma21, Vwa8, Ehd3, Snrk, Mccc1, Cep350, Prkaa2, Nfib, Pomt1, Anp32a, Kcnab2, Mip, Tmem131, Tmem8b, Pdk2, Atf7, Zbtb33, Uroc1, Rprd2, Dnmbp, Qtman, Sulf2, Tpbgl,
Phf1, Ido2, Bri3bp, Atxn2, Gfm1, Mtfp1, Rbp4, Arid1a, Rbm33, OR11L1, Rnase13, Nckap5, Setd1b, Slc17a8, Irs1, Aff1, Fyco1, Ahcyl1, Cep85l, Rreb1, Abcc2, KIAA1549L, Agpat3, Fbxo11, Prkce,
Tlk1, Zmat1, Vps13d, Zfp36l1, Lpin1, Acox1, Csnk1g3, Tymp, Lgals4, Rnf214, Lonp2, Ppp1r10, Zdhhc9, Slc60a1, Mamdc2, A1cf, Igsf21, Aco2, Frs2, Pabpc1, Trim24, Ece1, Foxk1, Iqsec2, Angptl3,
Adgrf5, Tenm3, Acss3, Bicra, Klhdc7b, Esrrg, Prkca, Slc25a20, Nfia, Tbx3, Prlr, Hivep1, Hykk, Ephx2, Fam222b, Chdh, Crebbp, Mical3, Srgap3, Hsd17b11, Rtp3, Abcd2, Nr2c1, Vipr1, Epas1,
Vldlr, Srrm1, Npr3, Gphn, Eif5b, Arid5b, Nr1i3, Mbd6, Acsl1, Rgr, Nhsl3, Pdp2, Rnf10, Ca14, Abhd6, Cherp, Slc29a1, Slc25a42, Shmt2, Palld, Diaph1, Taok3, Mycl, Slc16a2, Retsat,
Acat1, Lpin2, Acadl, Gatad2b, Rbpms2, Oxsm, Deptor, Cdx4, Pitpnb, Pcnx1, Slc35g1, Pmf1, Gtf2i, Srcap, Grpel2, Prox2, Kcnk10, Hnrnpul2, Col20a1, Peli2, Apoa2, Plpp3, Sel1l, Rnf24, Fitm2,
Ipo8, Jmy, Usf3, Kat6a, Onecut2, Ehhadh, Kyat3, Baiap2l1, Atat1, Ubp1, Dmgdh, Spred2, Phex, Elk4, Qser1, Card6, Abcd3, Ep300, C2cd2, Fads1, Pfkfb1, Rptor, Col18a1, Dnaja3, Helz,
Cyb5b, Furin, Stx1b, Anpep, Tmem245, Farp2, Ranbp10, Slc16a7, Errfi1, Lrp2bp, Nudt12, Sdha, Smarcc2, Srrm2, Aldh9a1, Zfp609, Sap130, Slmap, Lipg, Ep400, Insr, Scaf4, Glrx, Impg2, Nectin1,
Ankrd52, Atp23, Fign, Ptprt, Dag1, Erlec1, Sdc2, P2ry4, Sec63, Hmgn5, Smap2, Mef2d, Pxmp4, Reep6, Thrb, Dsg2, Dido1, Sec24a, Ccnk, Fmo1, Icam4, Fam193a, Tns1, Rnf5, Tomm40l,
Stau1, Cflar, Ackr4, Arhgef11, Prss53, Syvn1, Aldh5a1, 2900026A02Rik, Bptf, Dpf3, Hmgcs2, Mcc, Ylpm1, Abcg8, Foxp2, Zbtb20, Arfgef2, Adrb3, Cluh, Got2, Sema4g, Pla2g6, Zfp592, Huwe1, Phactr4,
Tent4b, Spen, Ppp2r2a, Bltp3b, Cerkl, Foxa1, Etfrf1, Prkar2a, Ticam1, Chchd10, Atn1, Eloa, Slc22a23, Bmp1, Ptprb, Onecut1, Hsd17b4, Notum, Lrit1, Kmt2c, Rab9, Mospd3, Lpcat3, Cmip, Golim4,
Slc25a23, G0s2, Alb, Rfx4, Ddah1, Klhl3, Eci1, Nav2, Elmod3, Ei24, Sult1a1, Aqp4, Ireb2, Wdr93, Prr12, Iqgap2, Eif4g2, Gpd2, Kcnn2, Padi3, Tlr5, Nfe2l1, Foxo1, Sall1, Hadh,
Tmem63b, Nrp2, Sox5, Stambp, Elac1, Akap1, Eif4ebp2, Bmp6, Cfap65, Hadha, Larp1, Sos1, Zfhx4, Wbp1l, Reep3, Ube4a, Zfp106, Miga2, Bace1, Bhmt2, Hipk2, Mfn2, Smoc1, Pcbp2, Arsb,
Brpf3, Dapk1, Wasl, Sec22c, Prrc2c, Pbx1, Entpd5, Efna5, Nfic, Proser1, Atxn2l, Gbf1, Papss2, Cyp39a1, Kmt2b, Kmt2d, Tcf7l1, Slc22a5, Adra1d, R3hdm2, Iqsec1, ZNF395, Srr, Map7, Polr2a, Vwce,
Scnn1a, Crat, Prox1, Tsc2, S100b, Acsf2, Slco2a1, Prdm2, Fabp1, Znrf3, Prg4, Brd3, Lrp1, Fmo5, Kmt2e, Acad11, Opa1, Wdtc1, Actn4, Ube2h, Cnot1, Exph5, Brd4, Ywhae, Papln,
Rbm47, Trp53inp2, POM121C, Wipf2, Acaa1a, Kif1c, Fev, Atp7b, Acadm, Slc30a2, Paqr9, Chrna2, Slc35d1, D130043K22Rik, Pogz, Slc13a2, Ubr4, Prpf8, Rab30, Kmt2a, Mdc1, Ltbp4, Dennd4a, Rmdn2, Cyp17a1,
Bmp10, Lrp6, Ctif, Ppargc1a, Dnase1l3, Sec31b, Ptgr3, Dusp6, Mylk, Hipk1, Hectd4, Cpox

Study: GSE144443
